CPC014 MCF7 24H-BRD-K39944607-10.0
Homo sapiens, Enrichr library LINCS L1000 Chem Pert

Set type: genes differentially expressed after treatment with a drug or compound
Resource: https://clue.io/

Up-regulated or higher (88):
- MRPL24 (mitochondrial ribosomal protein L24)
- IFT74 (intraflagellar transport 74)
- GNB1 (G protein subunit beta 1)
- PPP1R14B (protein phosphatase 1 regulatory inhibitor subunit 14B)
- HBB (hemoglobin subunit beta)
- ATP2B3 (ATPase plasma membrane Ca2+ transporting 3)
- IFI44L (interferon induced protein 44 like)
- KHDRBS3 (KH RNA binding domain containing, signal transduction associated 3)
- COX7A2 (cytochrome c oxidase subunit 7A2)
- DHX15 (DEAH-box helicase 15)
- HSPG2 (heparan sulfate proteoglycan 2)
- IKBKB (inhibitor of nuclear factor kappa B kinase subunit beta)
- DNAH3 (dynein axonemal heavy chain 3)
- FAM53B (family with sequence similarity 53 member B)
- ZBTB35 (zinc finger and BTB domain containing 35)
- PRY (PTPN13 like Y-linked)
- CARD8 (caspase recruitment domain family member 8)
- AMPH (amphiphysin)
- LOX (lysyl oxidase)
- CTSE (cathepsin E)
- ENTPD4 (ectonucleoside triphosphate diphosphohydrolase 4)
- ARIH1 (ariadne RBR E3 ubiquitin protein ligase 1)
- EI24 (EI24 autophagy associated transmembrane protein)
- PSG6 (pregnancy specific beta-1-glycoprotein 6)
- NCR1 (natural cytotoxicity triggering receptor 1)
- EXOC6B (exocyst complex component 6B)
- NPEPL1 (aminopeptidase like 1)
- APOA1 (apolipoprotein A1)
- CYP51A1 (cytochrome P450 family 51 subfamily A member 1)
- P4HA2 (prolyl 4-hydroxylase subunit alpha 2)
- PCMT1 (protein-L-isoaspartate (D-aspartate) O-methyltransferase)
- NPAS1 (neuronal PAS domain protein 1)
- AFM (afamin)
- HADHA (hydroxyacyl-CoA dehydrogenase trifunctional multienzyme complex subunit alpha)
- GBE1 (1,4-alpha-glucan branching enzyme 1)
- NPR1 (natriuretic peptide receptor 1)
- ADCY9 (adenylate cyclase 9)
- BTN3A3 (butyrophilin subfamily 3 member A3)
- ASAP3 (ArfGAP with SH3 domain, ankyrin repeat and PH domain 3)
- WASHC4 (WASH complex subunit 4)
- ABCE1 (ATP binding cassette subfamily E member 1)
- ANKRD34C (ankyrin repeat domain 34C)
- GPR137B (G protein-coupled receptor 137B)
- NRSN2 (neurensin 2)
- DMWD (DM1 locus, WD repeat containing)
- CNOT3 (CCR4-NOT transcription complex subunit 3)
- NRTN (neurturin)
- EPOR (erythropoietin receptor)
- CD68 (CD68 molecule)
- CSF3 (colony stimulating factor 3)
- DAP (death associated protein)
- YRDC (yrdC N6-threonylcarbamoyltransferase domain containing)
- ZNF407 (zinc finger protein 407)
- MAP4K5 (mitogen-activated protein kinase kinase kinase kinase 5)
- FBXO9 (F-box protein 9)
- TEAD3 (TEA domain transcription factor 3)
- TAFAZZIN (tafazzin, phospholipid-lysophospholipid transacylase)
- PUS7L (pseudouridine synthase 7 like)
- IFT122 (intraflagellar transport 122)
- ARHGAP33 (Rho GTPase activating protein 33)
- CSF2RA (colony stimulating factor 2 receptor subunit alpha)
- AKIRIN2-AS1
- NEDD4L (NEDD4 like E3 ubiquitin protein ligase)
- P2RY2 (purinergic receptor P2Y2)
- IL1R1 (interleukin 1 receptor type 1)
- COX7B (cytochrome c oxidase subunit 7B)
- ARID1A (AT-rich interaction domain 1A)
- PTK2 (protein tyrosine kinase 2)
- RPA1 (replication protein A1)
- INTS9 (integrator complex subunit 9)
- C6orf62 (chromosome 6 open reading frame 62)
- TRIB1 (tribbles pseudokinase 1)
- HUNK (hormonally up-regulated Neu-associated kinase)
- BICD2 (BICD cargo adaptor 2)
- CCL4 (C-C motif chemokine ligand 4)
- PMS2P5 (PMS1 homolog 2, mismatch repair system component pseudogene 5)
- KAT7 (lysine acetyltransferase 7)
- ATP6V0E1 (ATPase H+ transporting V0 subunit e1)
- ODR4 (odr-4 GPCR localization factor homolog)
- BMP10 (bone morphogenetic protein 10)
- ITGB2 (integrin subunit beta 2)
- PPP1R15A (protein phosphatase 1 regulatory subunit 15A)
- LINC01587 (long independently transcribed non-coding RNA 1587)
- CNOT8 (CCR4-NOT transcription complex subunit 8)
- KLK3 (kallikrein related peptidase 3)
- IFNA14 (interferon alpha 14)
- NPAS2 (neuronal PAS domain protein 2)
- POLR2I (RNA polymerase II subunit I)

Down-regulated or lower (60):
GLP2R, CASP2, ME2, COPS2, CIB2, CALCRL, SKP1, CETN3, CBS, UFM1, FEZ2, CALD1, TASOR, CDKN2D, ABCC10, KIAA0753, CLN5, TP53, NUSAP1, SYNE2, GOLPH3L, CARMIL1, ZMYM2, NRIP1, GPR88,
CHIC2, DOK4, DDX19A, LDHC, PSMG1, FN1, MSH6, CENPS, DHX29, IFNA2, HPS4, GPC4, PLK1, ABI2, CLPP, NFKB2, SPICE1, H3C3, HACD3, FGFR2, ATP2C1, DPP4, RTL8C, GRB10, ARHGEF3,
HLF, HTRA1, GATA4, GTF3A, CYP4B1, PPP2R5D, PSMB10, FN3K, NUP160, CYP3A4
